Organism: Rattus norvegicus
Source: Enrichr library DrugMatrix
Set type: genes differentially expressed in rat or human cells and tissues after a compound
Resource: https://ntp.niehs.nih.gov/drugmatrix/

Up-regulated or higher (327):
Pfdn1, Clu, Ctsl, Txndc15, Cox7a2l, Rps6, Fads2, Acox1, Rps19, Tprg1l, Itih3, Nubp1, Pfdn5, Tmem256, Ttc1, Apoa2, Ubxn6, Slc25a10, Nedd8, Atp5mc3, Kgd4, Larp4b, Abhd14b, Sds, Rps17,
Tmem176a, Gstp1, G0s2, Trir, Enpp2, Polr2g, Tmem147, Baat, Eif3g, Pole4, RGD1563521, Nit2, Lias, Tm4sf4, Pfkfb1, Mcee, Sar1b, Gadd45a, Cisd1, Mrpl14, Rpl12, Atp5f1d, Tars1, Fkbp11, Slc25a30,
Acyp1, Vps29, Uso1, Nsa2, Smad5, Eif2s1, Sert1, Cxxc5, Araf, Mcrip2, Ctss, Tbca, Uqcc2, Tmed7, Mrps35, Slc25a20, Acsl4, Cstb, Urod, Ca5a, Decr1, Selenow, Ces1c, Rab29, Eif5,
RGD1564906, Copb2, Dram2, Slc6a13, Uimc1, RT1-Da, Gc, Mrpl11, Mgmt, Mrps24, Herpud1, Polr2i, Babam2, Gys2, Zfand6, Slc37a4, Gjb1, Slc27a2, Hsd3b7, Lrpap1, Tmem126a, Hadh, Hspb8, Churc1, Mpc1,
Lrp11, Pxmp4, Tmem223, Bet1, Rpl23, Gnpnat1, Selenbp1, Gadd45gip1, Mbl1, Isoc2b, Ctsf, Rps10, Hspe1, Cyb5a, Stap2, Cdo1, Rarres2, Gne, Ldhal1, Itih4, Cd302, Clns1a, Rab11a, Rsl1d1, Tns1,
Hprt1, Psma6, Alas2, Gsr, Rnd2, Ehhadh, Rpl32, Nedd4, Hpn, Mrpl15, Stmp1, Ppp1ca, Hacl1, Acadl, Srm, Degs1, Pccb, Slc2a2, Dpys, Acadvl, Pold4, Mrps33, Fth1, Plpbp, Col18a1,
C1qc, Cfi, Nupr1, Bsg, Exosc5, C9, Pkp2, Tp53i13, Selenof, Sccpdh, Rps15, Sparc, Camk1, Psma5, Ppif, Npm1, Pigr, Mtch2, Pigu, Pbld1, Gda, Atp6v0b, Ltap1, Grhpr, Gemin6,
Rps20, Naxd, Rpl10a, Sc5d, C1h11orf58, Pdcd6ip, Dpyd, Cdk9, Serpina10, Apoe, Yrdc, RGD1561181, LOC679725, Jade1, Tmem14c, Asgr2, Tyrobp, Aspg, Pon1, Srd5a1, Mat2b, Rack1, Cd74, Emc3, Sdhd,
Ipo7, Xylb, Ube2b, Mgst1, Eef1b2, Prodh2, Hoga1, Sult2a1, Fmo5, Dnajb9, Timm13, Mtss1, Apcs, UGT1A6, Iah1, Glul, Higd2a, Phb2, Acads, Snapin, Cops9, Farsb, Sephs2, Serp1, Sdf2l1,
Naxe, Bola1, Ubl4a, Slc66a2, Mtarc1, Mrpl16, Cops4, F5, Erlin1, Tcp1, Ftcd, Clec4f, Cib1, Btf3, Cyp2c6, Serpina3m, Slc25a33, Psmb7, Serpind1, Cmbl, Ndufs7, Atp6v1h, Cpt1a, Serpina3c, Timm10,
Comt, Fmo3, Snrnp25, Mrpl28, C5l1, Rps3a, Atp1b1, Hacd2, Calm2, Ndufb8, Mrps7, Cyp2e1, Ugt2b15, Aldh3a2, Tmt1a, C18h18orf32, Ibsp, Gamt, Cp, Psme1, Uox, Pnp, Nr0b2, Atp5pb, Msrb1,
Ak3, Plac8, Cd1d1, Orm1, Prdx4, Nr1i2, Bri3, Grpel1, Creg1, Dnajc15, Ptgis, Hspa8, Hadhb, Acy1, Cbr4, Timm8a1, Hsd17b2, Rpl10, Retsat, Mrpl9, Selenop, Pop5, Amacr, Mtarc2, Mrpl18,
Serpina3n, Plbd2, Ostf1, Dcxr, Cyp1a2, C4bpa, Timm17b, Pitpnb, Ahcy, Ndufb11, Npc2, Rbp1, Polg2, Eif2s2, Slc38a3, Uxt, Urah, Dmac1, Cxcl1, Rps11, Klf15, Serping1, Serpina11, Alad, Use1,
Ankrd46, Cmc1

Down-regulated or lower (273):
Aadat, Abat, Abcb11, Acat1, Acly, Acox2, Acp2, Adh1c, Adhfe1, Adipor2, Adora3, Adra2b, Agxt2, Aif1, Akap4, Akr1a1, Akr7a3, Alb, Aldh6a1, Amfr, Anapc2, Ankrd13c, Anp32a, Aox1, Apoa5,
Apoc1, Arap1, Arhgef19, As3mt, Asic3, Tat, Atp5f1a, Atp5f1c, Atp5mc1, Avpr1a, Bach1, Banf1, Bckdhb, Bkgd, C13h1orf115, C3, C8b, Ca3, Capn15, Cavin3, Ccdc47, Cd14, Cd3d, Cdipt, Cert1,
CES5, Chpt1, Chst10, Cib2, Cideb, Clpx, Cltc, Crot, Csad, Csrp1, Cth, Ctsc, Cxcl12, Cycs, Cyp2c11, Cyp2c22, Cyp2f4, Cyp3a18, Cyp3a23-3a1, Cyp4f6, Cyp51, Cyp7a1, Dapk1, Ddc, Depp1,
Dhtkd1, Dlc1, Dnaaf9, Dusp2, Dync1i2, Echdc2, Eci3, Ei24, Enpp3, Ephx1, Etf1, Etfb, Ethe1, F10, Fabp1, Fabp7, Fads1, Fahd2a, Fasn, Fbp1, Fbxo9, Fbxw5, Fetub, Fgb, G6pc1,
Gars1, Gbe1, Gck, Gckr, Ghdc, Gldc, Glod5, Gnmt, Gsta2, Gstm1, Gstt3, H2az2, Hao2, Hhex, Hibadh, Hmga2, Hmgcs1, Hmgn1, Hnrnpk, Hnrnpm, Hp, Hrg, HSD3B, Hspa5, Icam1,
Id2, Ier2, Immt, Insig2, Irak1, Isca2, Ivd, Kank1, Katnbl1, Kcna2, Kctd6, Kdelr2, Kynu, Lamp2, Lcat, Ldha, Lhfpl3, Lipc, LOC120101643, LOC302085, LOC685548, Lypla1, Maob, Map2k5, Mdh2,
Mgat3, Mgat4b, Mif, Mrfap1, Mrps5, Msmo1, Mxd4, Myd88, Ndfip1, Ndufa3, Ndufb10, Ndufs2, Ndufv2, Nfib, Nipsnap3a, Nlgn2, Nme2, Nptxr, Nr1h3, Nr1h4, Nrep, Nsdhl, Oaf, Optn, Os9,
Otc, Pabir1, Pacc1, Pah, Park7, Paxx, Pck1, Pdia3, Pdia4, Pemt, Perp, Pet100, Pgap6, Pkdcc, Pklr, Plau, Pnrc1, Pon2, Popdc2, Ppa1, Ppp1r3c, Ppp4r3a, Prdx1, Psmb3, Pts,
Pxmp2, Rad23b, Rai14, Rbm25l1, Rbm8a, Rcbtb2, RGD1565157, Rida, Rnase4, Rnf130, Rnls, Rpl18, Rpl29, Rpl39, Rpl6, Rpsa, Rrp7a, S100b, Sars1, Sdhb, Serpini2, Sft2d2, Shfl, Shmt2, Sigmar1,
Slc16a1, Slc22a18, Slc22a7, Slc25a25, Slc39a4, Slpi, Smim14, Smpd1, Smpdl3a, Sod1, Sod2, Spon2, Spp2, Ssr3, Stac3, Sult1a1, SULT1C1, Sult1e1, Sumo3, Sypl1, Tacr1, Tgoln2, Tm9sf2, Tmbim6, Tmed2,
Tmed9, Tmem150a, Tmem205, Tmem97, Tob2, Tollip, Tpsb2, Tpt1, Tsc22d1, Tsku, Tspan31, Tst, Tubb4b, Ugdh, Upb1, Uqcrc2, Vegfa, Vmp1, Vps51, Vtn, Wdr83os, Xirp1, Zfp36l1

Gene set: Tocainide-224 mg/kg in Corn Oil-Rat-Liver-0.25d
